# BMPR2 R899X MUTATION MOUSE GSE28043 SAMPLE 1736

Organism: Mus musculus
Source: KEA3, kinase perturbations GEO library
Content: genes that change after a single kinase is perturbed (GEO study)

Genes (385):
Pierce1, Tcp11x2, Vsir, 5730471H19Rik, Ablim3, Acss3, Adamts1, Adamts2, Adamts9, Adcyap1r1, Adgrl2, Adm, Adora2b, Agtr1a, Akap12, Aldh4a1, Alox5, Angptl2, Anks1b, Ano3, Apbb1ip, Apcdd1, Apobec1, Apoe, Ar,
Arhgap11a, Arhgap20, Arhgap31, Arhgap36, Arhgef4, Arrdc4, Axin2, B3galnt1, BC023105, Bmp8a, C330024D21Rik, C3ar1, C77370, Cadm2, Camk1d, Cap2, Ca12, Casp14, Ccdc3, Ccl2, Ccl7, Ccnf, Ccp110, Cd109, Cd44,
Cd80, Celf5, Ces2b, Ces2e, Ces2f, Ces2g, Chrm3, Ckap2, Clca1, Clca2, Cldn1, Cndp2, Cnrip1, Col12a1, Col18a1, Colec12, Coro2a, Cox6b2, Cpd, Cpxm1, Cpz, Crct1, Csgalnact1, Ctla2a, Ctla2b,
Ctsk, Cxcl13, Cyfip2, Cyp2j6, Cyp2r1, Dapk1, Dcxr, Ddias, Ddit4l, Def6, Defb1, Dennd2c, Des, Dgka, Dhdh, Disp2, Dock4, Dsel, Dusp15, Ebf1, Efs, Egr1, Eng, Epb41l3, Epha7,
Ephb2, Ereg, Etnk2, F3, Fabp4, Fabp5, Fam13a, Fam20a, Fam78b, Fez1, Fgf10, Fgfbp3, Fgfr2, Fli1, Flvcr2, Fmnl2, Folh1, Frzb, Fst, Gabra4, Gabrb1, Gas7, Gbgt1, Gbp11, Gbp2,
Gbp3, Gbp4, Gbp6, Gbp9, Gclc, Gda, Gdf6, Ggta1, Gimap9, Gldc, Glp1r, Gm12250, Zfp982, Gvin2, Gm4841, Iigp1c, Gvin-ps3, Gvin4, Gna15, Gnal, Gpx3, Grhl3, Grpr, Gss, Gsta3,
Gstm1, Gstm6, Gtse1, Gucy1a1, Gucy1a2, Gvin1, H2-Ab1, H2-Eb1, Hand2, Has2, Hebp2, Heph, Hmga1b, Hmgcll1, Hmgn5, Hoxc10, Hoxc8, Hpse, Hspb7, Htr2a, Hyal1, Ifit3b, Ifi202b, Ifit1, Igfbp3,
Igsf11, Igsf9b, Iigp1b, Il1rl2, Il7, Inka2, Inpp5d, Insyn2a, Irgm1, Irgm2, Itga1, Itga2, Itga6, Itpripl1, Ivl, Jam2, Kank3, Kcnh7, Kcnj15, Kcnq5, Kdr, Khdrbs3, Klhl6, Klra17, Klra19,
Klra2, Klra20, Klra22, Klra4, Klra5, Lama4, Lancl3, Lcn2, Ldhb, Lhx9, Lifr, Lrrc39, Lrrc4c, Ltb4r1, Ltb4r2, Ly6c1, Ly6a, Lzic, Mab21l3, Map1a, Mapk13, Marcksl1, Mcam, Mest, Mir125b-1,
Mme, Mmp15, Mreg, Ms4a4d, Mx2, Mybl1, Mylip, Nanos1, Nav3, Ndn, Nectin1, Nes, Neto2, Nexn, Nhs, Nid1, Nid2, Nipal1, Nipal4, Nkx2-9, Nme4, Notch1, Notch3, Npas2, Npr1,
Nqo1, Nr1h4, Nrp1, Nuak1, Nynrin, Oprk1, Orc1, Osmr, Osr1, P4ha3, Pabir2, Pak1, Palmd, Pam, Pard6g, Pax6, Pcdh17, Pde7b, Pdgfra, Pdk4, Pid1, Pidd1, Pik3r3, Pitpnc1, Pla1a,
Pla2r1, Plac8, Plagl1, Plcxd2, Plec, Plek2, Plekhb1, Plekhn1, Plpp3, Pm20d1, Ppef1, Ppp2r2c, Prelp, Prkaa2, Prkg1, Prl2c3, Prl2c5, Prl8a2, Pros1, Prrx1, Psmb8, Ptges, Ptgr1, Ptprv, Ptx3,
Qpctl, Rap2b, Rapgef5, Rbm38, Rcan2, Reep1, Reep2, Rgs2, Rhoj, Ripk3, Rprm, Rragd, Rspo3, Samd5, Sbsn, Scarna17, Scn1b, Scn3b, Sema3c, Sema6d, Serpina3f, Serpina3h, Serpina3n, Serpinb10, Serpinb2,
Serpine2, Serping1, Sesn2, Sfrp1, Sh3kbp1, Sh3yl1, Shisa4, Slc1a6, Slc2a9, Slc37a2, Slc4a11, Slc5a8, Slc67a1, Slfn5, Snora28, Sorbs2, Sorcs1, Sox9, Spc25, Srgap1, Srgn, St14, Stag3, Steap3, Stmn2,
Svop, Tcaf2, Tec, Tgtp1, Thbs1, Tmem45a, Tmem47, Tmem74, Tmtc3, Tnc, Tnfaip3, Tnfrsf18, Tnfrsf26, Trem2, Trib2, Trim21, Trim7, Trp53i11, Tshr, Tubb2a-ps2, Tubb2b, Tubb6, Vcan, Vegfc, Vegfd,
Vstm2a, Wdr35, Wdr76, Xist, Xk, Xlr3b, Zbp1, Zfp142, Zfp365, Zfp385a
